CPC020 A549 6H-beclomethasone dipropionate-10.0
Homo sapiens, Enrichr library LINCS L1000 Chem Pert

Set type: genes differentially expressed after treatment with a drug or compound
Resource: https://clue.io/

Up-regulated or higher (90):
ADA ADAP1 ALDH9A1 ALDOA ANKRD12 AP1M2 APMAP ARHGAP28 ARID3B ARID4B ARPC2 ASB4 ASXL2 ATF4 ATOX1 AURKA BBLN BMP7 BTBD2 BTF3P11 C11orf71 C14orf93 CAPZA2 CASKIN2 CBLL1
CCDC144A CCDC25 CCDC59 CCHCR1 CCL18 CCNB2 CD81 CD84 CDC14B CHRNA3 CLEC1B CLEC2B CLN3 CTSE CUL9 CYP1A2 DACT1 DERA DNAI2 DPY19L1 ECHDC1 EHD2 ELAVL4 EP300 EPS15
FLJ11292 FOXF1 FRZB HEBP1 HGH1 HLF HLTF HMOX1 HNRNPH2 HS3ST3A1 IDH2 JMJD7 KDM4C KEAP1 LGI1 LHCGR LMF2 MAPK14 NET1 NPY OGT PDE6G PLSCR1 PRCP PRPF4
PSORS1C2 PYROXD1 RBMX RTF2 SIGLEC8 SLC25A4 SLC5A6 SNTB2 SPDL1 TIPARP TLR5 TRIM13 XPNPEP1 ZNF451 ZXDB

Down-regulated or lower (81):
ADCK2 ADCY2 ADCY9 ALB ALDH3A2 AP3S2 API5 APOO AQP1 ARHGAP35 ASAP3 ASMTL-AS1 ATN1 ATP2A3 ATP5MJ ATXN7L1 AZGP1 BIRC7 BSPRY CA5BP1 CACNA1I CARMIL1 CD36 CD7 CDHR1
CDKN2A CLDN7 CNOT4 CTRB2 CYP2E1 CYP2W1 CYP4F11 DAP DDX27 DECR2 DKFZP434A062 DLEC1 DMAC2 DPM3 FAM149B1 FAM153A FDFT1 FUBP1 GATA4 GDPD5 GFOD1 GGA2 GNAT1 GPR153 GYS1
HCG4 HEMK1 HFE HMBS HSPH1 IARS2 IGFBP1 KAZN LBP MELK MTCL1 NPR2 NRIP3 PPP1R17 PPP2R5D PVALB PXN RAC2 SMC3 TFDP1 TMEM8B TOP2A UTP25 XBP1 ZNF93
ZNHIT1 ZRSR2 ZSCAN12 ZSCAN16 ZYX ZZEF1
